# Tirabrutinib_NCI-H2122

Organism: Homo sapiens
Source: Harmonizome dataset Tahoe Therapeutics Tahoe 100M Perturbation Atlas
Set type: drug perturbation
Association: gene-drug perturbation associations by differential expression of gene following drug perturbation
Measurement: gene expression by RNA-seq

Tirabrutinib perturbation in NCI-H2122 cell line (Tahoe Therapeutics)

Increased expression (100):
NDRG1, MAP4K4, IFIT2, HSP90B1, DICER1, SLC39A8, P4HB, VCL, SDC4, RAB8B, XDH, TRA2A, DDX60, GOLGA4, DOCK5, HNRNPA2B1, PABPC1, NFAT5, OASL, HSPA8, BIRC6, RTN4, HNRNPC, PELI1, B2M,
RSRC2, SRPK2, NAMPT, KYNU, ANXA1, ERO1A, CA12, AKAP10, PNISR, SAR1A, SEMA3A, HIPK3, PDE4B, PUM1, TTC3, AFF1, HDLBP, IFIH1, HIBADH, ISG15, RPL4, PHF3, NAV2, PJA2, SMYD3,
ERC2, ROCK1, FBXL13, TFG, RNF149, KMT2E, CDC27, CNOT2, MYO5A, PRRC2C, LYN, INSIG2, SRP54, TXNDC11, PHF21A, NABP1, EEF2, MYH9, BASP1, ERRFI1, AGR2, TXNRD1, ZC3HAV1, STRN3, FNDC3B,
PEG10, ADAM10, RPL27A, SBF2, ROBO2, HSP90AB1, FAM13A, RIGI, ATP5F1B, RNASE1, CRIM1, CAPZA2, LUC7L3, ANXA2, SLC7A11, BRWD1, AKR1C1, ETV6, HSD17B12, TAX1BP1, MAP1B, RPL3, CAMK1D, KCNMA1, SCAF4

Decreased expression (100):
FN1, MYO1E, BACE2, LMO7, PITPNC1, ITGA2, MMAB, SEMA3C, MUC16, AKAP13, HSP90AA1, CEMIP, ANTXR2, SVIL, MGAT5, IGF1R, VIM, SMURF1, BPTF, OSMR, ZSWIM6, CEACAM5, VMP1, ERBIN, LAMC2,
RBM47, KATNBL1, UBE2H, NHSL1, ARHGAP21, SMOC1, NT5C2, LRRFIP1, LGALS3, RYBP, LAMB3, SOX4, GPC6, S100A9, HLA-B, HERC4, PTPRM, MAGI2, PLOD2, SERPINE2, RAI14, JUP, H3-3B, BRIP1, RREB1,
ATOSA, RALA, TMTC2, CSGALNACT1, ABCG1, TBC1D8, IGFBP3, MEF2A, NCOR2, RUNX1, FMN1, HUWE1, GLIS3, CUX1, ANKRD12, SAMD4A, CD55, PRDM1, ATXN1, BMPR2, SLC5A3, CD109, BAIAP2L1, CLDN4, TACC2,
CAPN2, VEGFA, SLC24A3, MYO5B, ACTG1, AK1, ABHD17C, ARHGEF4, SEC31A, SLMAP, TFPI, BCAR3, SH3KBP1, IMMP2L, CATSPERB, TIMP3, BCL2L1, FOXO3, SLC12A6, THRB, FOXP1, DST, INHBA, GTF2IRD1, SERPINB1
